CPC006 HCC15 6H-BRD-K68548958-20.0
Homo sapiens, Enrichr library LINCS L1000 Chem Pert

Set type: genes differentially expressed after treatment with a drug or compound
Resource: https://clue.io/

Up-regulated or higher (98):
- AKIRIN2-AS1
- AKR1A1 (aldo-keto reductase family 1 member A1)
- ANKRA2 (ankyrin repeat family A member 2)
- ANP32A (acidic nuclear phosphoprotein 32 family member A)
- ARIH1 (ariadne RBR E3 ubiquitin protein ligase 1)
- ARSD (arylsulfatase D)
- ASRGL1 (asparaginase and isoaspartyl peptidase 1)
- ATXN10 (ataxin 10)
- BCL6 (BCL6 transcription repressor)
- BCLAF1 (BCL2 associated transcription factor 1)
- BEX4 (brain expressed X-linked 4)
- BSPRY (B-box and SPRY domain containing)
- C5 (complement C5)
- CACNB2 (calcium voltage-gated channel auxiliary subunit beta 2)
- CALHM2 (calcium homeostasis modulator family member 2)
- CASP6 (caspase 6)
- CAT (catalase)
- CCDC25 (coiled-coil domain containing 25)
- CCNC (cyclin C)
- CDK10 (cyclin dependent kinase 10)
- CHML (CHM like Rab escort protein)
- CLIP1 (CAP-Gly domain containing linker protein 1)
- CMAS (cytidine monophosphate N-acetylneuraminic acid synthetase)
- CNOT8 (CCR4-NOT transcription complex subunit 8)
- COPS7B (COP9 signalosome subunit 7B)
- COPS8 (COP9 signalosome subunit 8)
- CST8 (cystatin 8)
- CYP51A1 (cytochrome P450 family 51 subfamily A member 1)
- DDX31 (DEAD-box helicase 31)
- DICER1 (dicer 1, ribonuclease III)
- DMWD (DM1 locus, WD repeat containing)
- DNMT1 (DNA methyltransferase 1)
- ECEL1 (endothelin converting enzyme like 1)
- EGF (epidermal growth factor)
- ERG (ETS transcription factor ERG)
- FNBP1 (formin binding protein 1)
- FOXC2 (forkhead box C2)
- GAPDH (glyceraldehyde-3-phosphate dehydrogenase)
- GTF2E2 (general transcription factor IIE subunit 2)
- HNRNPA3 (heterogeneous nuclear ribonucleoprotein A3)
- HSP90B1 (heat shock protein 90 beta family member 1)
- HSPG2 (heparan sulfate proteoglycan 2)
- HUNK (hormonally up-regulated Neu-associated kinase)
- IGFBP1 (insulin like growth factor binding protein 1)
- IGHM (immunoglobulin heavy constant mu)
- IL27RA (interleukin 27 receptor subunit alpha)
- INTS9 (integrator complex subunit 9)
- ITCH (itchy E3 ubiquitin protein ligase)
- JAG2 (jagged canonical Notch ligand 2)
- JPT2 (Jupiter microtubule associated homolog 2)
- JUN (Jun proto-oncogene, AP-1 transcription factor subunit)
- KBTBD2 (kelch repeat and BTB domain containing 2)
- KCND3 (potassium voltage-gated channel subfamily D member 3)
- KIF5C (kinesin family member 5C)
- KLHL26 (kelch like family member 26)
- LMO4 (LIM domain only 4)
- LSM14A (LSM14A mRNA processing body assembly factor)
- MAP2K2 (mitogen-activated protein kinase kinase 2)
- MAPRE3 (microtubule associated protein RP/EB family member 3)
- MARS1 (methionyl-tRNA synthetase 1)
- MEIS3P1 (Meis homeobox 3 pseudogene 1)
- MPC2 (mitochondrial pyruvate carrier 2)
- MTMR7 (myotubularin related protein 7)
- NBR1 (NBR1 autophagy cargo receptor)
- NCR3 (natural cytotoxicity triggering receptor 3)
- NPEPL1 (aminopeptidase like 1)
- NPRL3 (NPR3 like, GATOR1 complex subunit)
- NQO2 (N-ribosyldihydronicotinamide:quinone dehydrogenase 2)
- NR3C1 (nuclear receptor subfamily 3 group C member 1)
- NREP (neuronal regeneration related protein)
- NUSAP1 (nucleolar and spindle associated protein 1)
- PHGDH (phosphoglycerate dehydrogenase)
- PODNL1 (podocan like 1)
- PODXL (podocalyxin like)
- POLG2 (DNA polymerase gamma 2, accessory subunit)
- PPP2R5B (protein phosphatase 2 regulatory subunit B'beta)
- PRC1 (protein regulator of cytokinesis 1)
- PRDM1 (PR/SET domain 1)
- PTK2B (protein tyrosine kinase 2 beta)
- RELB (RELB proto-oncogene, NF-kB subunit)
- RIMS2 (regulating synaptic membrane exocytosis 2)
- RPA1 (replication protein A1)
- SOD2 (superoxide dismutase 2)
- SPINK2 (serine peptidase inhibitor Kazal type 2)
- SRC (SRC proto-oncogene, non-receptor tyrosine kinase)
- SYNRG (synergin gamma)
- TRPM3 (transient receptor potential cation channel subfamily M member 3)
- UBE2C (ubiquitin conjugating enzyme E2 C)
- UBR7 (ubiquitin protein ligase E3 component n-recognin 7)
- UCP3 (uncoupling protein 3)
- UTP14A (UTP14A small subunit processome component)
- VARS1 (valyl-tRNA synthetase 1)
- ZKSCAN5 (zinc finger with KRAB and SCAN domains 5)
- ZNF586 (zinc finger protein 586)
- ZWILCH (zwilch kinetochore protein)
- ZWINT (ZW10 interacting kinetochore protein)
- ZXDB (zinc finger X-linked duplicated B)
- ZXDC (ZXD family zinc finger C)

Down-regulated or lower (60):
DNASE1L1, ATXN7L1, GP2, ZPBP, DCAF6, EPS8, ST3GAL6, DAXX, ZRSR2, ZNHIT1, TOP2A, ZNF839, BLNK, PAPPA2, ZNF84, VIPAS39, AP1M2, IL1B, ASXL2, DOK4, ABHD5, KDSR, AFM, BGN, ZZZ3,
CUL4B, ZP2, GPAA1, FHL1, GREM2, ZZEF1, TNFRSF21, NPBWR2, ITGB3, GAS2, FER, EHMT1, AHNAK, CD86, FXYD6, POLR1HASP, PNLIPRP2, ADCY2, CCNL2, DPT, CENPM, CCL5, GZMK, SUGCT, COPB2,
DHRS2, DNAJC4, NTRK2, HEATR1, EBAG9, ZNRF4, PMP22, BLOC1S1, NR2F6, CNPPD1
